BRD-K53566850_1-(4-chlorobenzyl)-4-[4-(2-methylphenyl)-1-piperazinyl]-1H-pyrazolo[3,4-d]pyrimidine_PC3_6.0_h_10.0_um
Homo sapiens, Harmonizome dataset LINCS L1000 CMAP Signatures of Differentially Expressed Genes for Small Molecules

Set type: small molecule perturbation
Association: gene-small molecule associations by differential expression of gene following small molecule perturbation
Measurement: gene expression by L1000 assay

Increased expression (12):
- AREG (amphiregulin)
- CCNG2 (cyclin G2)
- FRZB (frizzled related protein)
- FZD10 (frizzled class receptor 10)
- IGFBP7 (insulin like growth factor binding protein 7)
- KRT14 (keratin 14)
- LDOC1 (LDOC1 regulator of NFKB signaling)
- MMP7 (matrix metallopeptidase 7)
- PLPP3 (phospholipid phosphatase 3)
- SPINK2 (serine peptidase inhibitor Kazal type 2)
- TBL1X (transducin beta like 1 X-linked)
- VCAM1 (vascular cell adhesion molecule 1)

Decreased expression (34):
- RALB (RAS like proto-oncogene B)
- TPD52 (tumor protein D52)
- RDH11 (retinol dehydrogenase 11)
- CXCL8 (C-X-C motif chemokine ligand 8)
- CCNG1 (cyclin G1)
- ME2 (malic enzyme 2)
- APLP2 (amyloid beta precursor like protein 2)
- ATP6V1A (ATPase H+ transporting V1 subunit A)
- TFAP2B (transcription factor AP-2 beta)
- PLS1 (plastin 1)
- EMC2 (ER membrane protein complex subunit 2)
- ARF4 (ARF GTPase 4)
- ADM (adrenomedullin)
- DST (dystonin)
- UBE2A (ubiquitin conjugating enzyme E2 A)
- MDFIC (MyoD family inhibitor domain containing)
- NMI (N-myc and STAT interactor)
- SCP2 (sterol carrier protein 2)
- S100A7 (S100 calcium binding protein A7)
- CA2 (carbonic anhydrase 2)
- LAMP3 (lysosome associated membrane protein 3)
- TMED2 (transmembrane p24 trafficking protein 2)
- 1060P11.3
- RPP38 (ribonuclease P/MRP subunit p38)
- GPRC5A (G protein-coupled receptor class C group 5 member A)
- PSMD10 (proteasome 26S subunit, non-ATPase 10)
- DAPK1 (death associated protein kinase 1)
- AQP3 (aquaporin 3 (Gill blood group))
- SRP54 (signal recognition particle 54)
- SLC39A8 (solute carrier family 39 member 8)
- HSPD1 (heat shock protein family D (Hsp60) member 1)
- F3 (coagulation factor III, tissue factor)
- ZDHHC11 (zDHHC palmitoyltransferase 11)
- HMGA2 (high mobility group AT-hook 2)
